LJP006 HEPG2 24H-mitoxantrone-1.11
Homo sapiens, Enrichr library LINCS L1000 Chem Pert

Set type: genes differentially expressed after treatment with a drug or compound
Resource: https://clue.io/

Up-regulated or higher (120):
- FABP4 (fatty acid binding protein 4)
- ZMAT3 (zinc finger matrin-type 3)
- RHOF (ras homolog family member F, filopodia associated)
- SERPINE1 (serpin family E member 1)
- NCF2 (neutrophil cytosolic factor 2)
- PNMA8A (PNMA family member 8A)
- C3orf52 (chromosome 3 open reading frame 52)
- FNDC3B (fibronectin type III domain containing 3B)
- SFN (stratifin)
- GOLGA8A (golgin A8 family member A)
- DST (dystonin)
- KRT6A (keratin 6A)
- DSG3 (desmoglein 3)
- ISG20 (interferon stimulated exonuclease gene 20)
- BHLHE41 (basic helix-loop-helix family member e41)
- LTBP3 (latent transforming growth factor beta binding protein 3)
- DDB2 (damage specific DNA binding protein 2)
- BASP1 (brain abundant membrane attached signal protein 1)
- STAT1 (signal transducer and activator of transcription 1)
- SNAI2 (snail family transcriptional repressor 2)
- RIOK3 (RIO kinase 3)
- IGFBP3 (insulin like growth factor binding protein 3)
- IRS2 (insulin receptor substrate 2)
- THBD (thrombomodulin)
- AOPEP (aminopeptidase O (putative))
- TP63 (tumor protein p63)
- STC1 (stanniocalcin 1)
- MFSD1 (major facilitator superfamily domain containing 1)
- TOB1 (transducer of ERBB2, 1)
- SPINT2 (serine peptidase inhibitor, Kunitz type 2)
- MAN2B1 (mannosidase alpha class 2B member 1)
- BTBD1 (BTB domain containing 1)
- MICALL1 (MICAL like 1)
- CCND2 (cyclin D2)
- IFI16 (interferon gamma inducible protein 16)
- SCPEP1 (serine carboxypeptidase 1)
- ISG15 (ISG15 ubiquitin like modifier)
- FCGBP (Fc gamma binding protein)
- PALLD (palladin, cytoskeletal associated protein)
- ADAMDEC1 (ADAM like decysin 1)
- IGF1R (insulin like growth factor 1 receptor)
- TRIM29 (tripartite motif containing 29)
- CCN1 (cellular communication network factor 1)
- ISCU (iron-sulfur cluster assembly enzyme)
- FCER1G (Fc epsilon receptor Ig)
- TFF1 (trefoil factor 1)
- LIMCH1 (LIM and calponin homology domains 1)
- EFNB2 (ephrin B2)
- LAMB3 (laminin subunit beta 3)
- S100A11 (S100 calcium binding protein A11)
- MAFF (MAF bZIP transcription factor F)
- SERPINB5 (serpin family B member 5)
- NEFL (neurofilament light chain)
- NMRK1 (nicotinamide riboside kinase 1)
- RPS27L (ribosomal protein S27 like)
- TWF2 (twinfilin actin binding protein 2)
- CST3 (cystatin C)
- SESN1 (sestrin 1)
- INPP1 (inositol polyphosphate-1-phosphatase)
- LUC7L3 (LUC7 like 3 pre-mRNA splicing factor)
- CDC50B (cell division cycle 50 P4-ATPase accessory subunit B)
- KLF4 (KLF transcription factor 4)
- HDGFL3 (HDGF like 3)
- MAF (MAF bZIP transcription factor)
- EGR1 (early growth response 1)
- GOLGA8H (golgin A8 family member H)
- PERP (p53 apoptosis effector related to PMP22)
- LPXN (leupaxin)
- ACKR3 (atypical chemokine receptor 3)
- GSN (gelsolin)
- MCL1 (MCL1 apoptosis regulator, BCL2 family member)
- DOCK9 (dedicator of cytokinesis 9)
- BTG2 (BTG anti-proliferation factor 2)
- GOLGA8B (golgin A8 family member B)
- GPR87 (G protein-coupled receptor 87)
- ITGA6 (integrin subunit alpha 6)
- PSAP (prosaposin)
- ABHD4 (abhydrolase domain containing 4, N-acyl phospholipase B)
- LAMC2 (laminin subunit gamma 2)
- G0S2 (G0/G1 switch 2)
- LRP10 (LDL receptor related protein 10)
- CLEC2B (C-type lectin domain family 2 member B)
- AQP3 (aquaporin 3 (Gill blood group))
- MMP12 (matrix metallopeptidase 12)
- CTSS (cathepsin S)
- KRT5 (keratin 5)
- CD9 (CD9 molecule)
- MIR22HG (MIR22 host gene)
- ABHD2 (abhydrolase domain containing 2, acylglycerol lipase)
- BIK (BCL2 interacting killer)
- JUNB (JunB proto-oncogene, AP-1 transcription factor subunit)
- HBB (hemoglobin subunit beta)
- PLEK2 (pleckstrin 2)
- BLCAP (BLCAP apoptosis inducing factor)
- TBX3 (T-box transcription factor 3)
- MAP7 (microtubule associated protein 7)
- YPEL5 (yippee like 5)
- DUSP10 (dual specificity phosphatase 10)
- EMP1 (epithelial membrane protein 1)
- TFPI2 (tissue factor pathway inhibitor 2)
- ABCA1 (ATP binding cassette subfamily A member 1)
- IDS (iduronate 2-sulfatase)
- ABCG1 (ATP binding cassette subfamily G member 1)
- AFF1 (ALF transcription elongation factor 1)
- PDCD4 (programmed cell death 4)
- KLF5 (KLF transcription factor 5)
- P4HA2 (prolyl 4-hydroxylase subunit alpha 2)
- CEBPZ (CCAAT enhancer binding protein zeta)
- STOM (stomatin)
- HTATIP2 (HIV-1 Tat interactive protein 2)
- FUCA1 (alpha-L-fucosidase 1)
- JAG1 (jagged canonical Notch ligand 1)
- CXCL8 (C-X-C motif chemokine ligand 8)
- QPCT (glutaminyl-peptide cyclotransferase)
- SOX9 (SRY-box transcription factor 9)
- IFI27 (interferon alpha inducible protein 27)
- VNN1 (vanin 1)
- DUSP5 (dual specificity phosphatase 5)
- CDKN1A (cyclin dependent kinase inhibitor 1A)
- RRAGD (Ras related GTP binding D)

Down-regulated or lower (108):
AGT AK4 ALPL ARHGDIA ASS1 AURKA BIRC5 C6orf62 CALU CBS CCNA2 CCNB2 CDC20 CDC45 CDC6 CDKN3 CHEK2 CLIC4 CNN3 COL1A2 CRABP2 DCK DCXR DHCR24 DPYSL2
EBP EIF4EBP1 ENPP2 ETFB EZH2 FASN FBXO21 FDFT1 FGFR2 FOXM1 FXYD2 GINS1 GINS2 GTF3A GUCY1A1 HMGB2 HMGCS1 HMMR IDI1 IFITM2 IGFBP5 IMPA2 JCHAIN JPT1 KDELR2
KIF20A LBR LMNB1 LSM2 MAD2L1 MAN1A1 MCAM MCM4 MCM5 MCM6 MRPL12 MSMO1 MTHFD1 NETO2 NME4 NR2F6 NVL OLFML3 PAICS PHGDH PIMREG PLK1 PSAT1 PTP4A1 PYCR1
RANBP1 RNASE4 RRM2 SCD SEPHS1 SERPINF1 SHMT2 SKP2 SLC16A1 SLC2A4RG SORL1 SPC25 SPON1 SPP1 STMN1 THY1 TK1 TMEM97 TMPO TNFRSF21 TNNT1 TOP2A TPX2 TRIB3 TRIP13
TSPAN7 TUBB2A UBE2C UBE2S VCAM1 VCAN XBP1 YWHAE
